Set: Dexchlorpheniramine-47 mg/kg in Water-Rat-Heart-5d
Species: Rattus norvegicus
Database: Enrichr library DrugMatrix
Set type: genes differentially expressed in rat or human cells and tissues after a compound
Resource: https://ntp.niehs.nih.gov/drugmatrix/

Up-regulated or higher (272):
Abi3bp, Acads, Ackr3, Acp6, Acta2, Adgre5, Adprhl1, Afg3l2, Akr1a1, Akt2, Ankmy2, Anxa1, Anxa5, Apbb2, Arf4, Arf5, Atp5f1d, Atp5mc1, Atp5mc3, Atp6v1f, Baz1b, Bckdhb, Blzf1, Bola1, Bola3,
Brd2, Bsg, Btbd10, C13h1orf115, C20h6orf136, Calm3, Camk1, Cav1, Ccdc47, Ccn3, Ccng1, Ccnt2, Cd63, Chchd3, Chd4, Cic, Cidea, Ckap5, Ckm, Clic2, Clic5, Cltc, Cnn1, Cog2, Col4a5,
Col6a3, Coq10a, Cox18, Cox6a2, Cox7a2l, Cox8b, Cpeb4, Cryab, Cs, Csrp1, Ctla2a, Ctnnal1, Cxxc5, Cycs, Ddit4l, Decr1, Dennd5a, Depp1, Desi2, Dhrs7c, Dnaaf9, Dnlz, Dpagt1, Dusp11, Dyrk2,
Eef1b2, Efnb3, Efr3a, Ehd2, Eif3h, Eif4a1, Eif5b-ps1, Eln, Etfb, Fabp4, Fblim1, Fgf9, Flna, Fmc1, Fos, Fth1, Fxr2, G0s2, Gask1b, Gclm, Gda, Gpr21, Grpel1, Habp4, Hadh,
Hadhb, Hcfc1r1, Hdac5, Hectd1, Herpud1, Hhatl, Hip1, Hipk1, Hmgn1, Hprt1, Hrc, Hspe1, Htra3, Id3, Ier2, Igfbp5, Inpp5a, Isyna1, Jun, Junb, Kank1, Kcnj8, Kdelr1, Kgd4, Klc1,
Klf4, Lamp1, Ldhal1, Lix1l, Lmod2, LOC100125365, Lrp1, Lsm14a, Ltbp4, Maf1, Map3k12, Marchf6, Mavs, Me3, Med20, Mfn2, Mgll, Mgp, Mier1, Mif, Mmp15, Mpnd, Mrpl16, Mrpl42, Msrb1,
Mtor, Mxd4, Myadm, Mybpc3, Myh11, Myh9, Myl3, Ndufa10l1, Ndufb10, Ndufv2, Nfib, Nnt, Nol3, Nop53, Npm1, Nrbp2, Nudt4, Osbpl9, Oxa1l, Park7, Pcbp1, Pdk1, Pdpk1, Penk, Pfdn2,
Pfkm, Plbd2, Plcg1, Plxnb1, Pnpla2, Pnrc1, Popdc1, Ppp2ca, Psmb3, Psmb7, Psmd2, Psmd6, Ptgr2, Ptp4a3, Pum2, Pxmp4, Rab5if, Retsat, Rfx7, Rilpl2, Rnasek, Rnaset2, Rnf10, Rnpep, Rpl10,
Rpl10a, Rpl12, Rpl39, Rpl6, Rps15, Rps19, Rps6, Rpsa, Rrad, Rreb1, RT1-Da, Rtl8a, S100a4, Scn7a, Scoc, Sdf4, Serbp1, Serping1, Sgcb, Sik1, Slc25a4, Slc35f5, Slc6a8, Slco2b1, Sln,
Slu7, Smim7, Snrnp200, Snrnp25, Son, Sorbs1, Spag9, Spop, Srsf5, Stn1, Tagln, Tagln2, Tarbp2, Tbca, Tcea3, Tcp1, Tfam, Tgoln2, Tjp1, Tmed2, Tmem65, Tnfsf12, Tnni3, Tns1, Top1,
Trappc2, Trim28, Trim35, Trpm7, Tubb4b, Txnip, Ube2j2, Ucp1, Uqcrc2, Use1, Usf2, Vegfa, Vim, Wbp2, Wls, Ybx3, Ywhah, Zdhhc4, Zfand6, Zfp36, Zfp36l1, Zmynd8

Down-regulated or lower (328):
Hrg, Abra, Mrpl28, Lage3, Sdhd, Rpl23, Mtus1, Fam174a, Abcf1, Fhl2, Txn1, Arl2bp, Cdkn1a, Fads3, Ube2b, Tspan12, Tmem14c, Hspb6, Cavin2, Nptxr, Ndufs6, Plpp3, Tnfrsf12a, Tsc22d4, Rps10,
Trnt1, Pgam1, Araf, Nap1l4, H1f0, Coq7, Slc25a3, Atp5pb, Tomm22, Vdac2, P4ha1, Napa, Tpd52l1, Tpm4, Wsb2, Scp2, Atp1b1, Tpm1, Hypk, Cpt1b, Sparcl1, Churc1, Sar1b, Alkbh3, Iftap,
Ddx6, Btf3, Tmem175, Pmpca, Ndufa5, Snx3, Ndufb11, Vps51, Usp28, Dynlt3, Tle5, Dync1i2, Micos10, Gabarap, Cfl1, Adora3, Mrps30, Mdh2, Snrnp27, Tcf4, Coa5, Dst, Selenop, Timm21, Tmod3,
Pfdn1, Ppp2r1b, Atp5mc2, Babam2, Mrpl45, Ccnd2, Pts, Fbxo9, Dus1l, Atp6v1c1, Rab28, Mgat3, LOC685548, Ifngr1, Wdr1, Ibsp, Cops4, Kiaa1191, Pole4, Acta1, Ywhag, Hk1, Atp5f1a, Dusp3, Pitpnb,
Arhgap21, Dot1l, Mag, Pcca, Klf15, Ctsf, Ccni, S100a16, Cisd1, Pdlim3, Cox14, Gnpat, Gnb1, Nudt3, Mrpl41, Rbm18, Bpnt1, Immt, Eef1g, Timm10, RGD1561181, Clpx, Timm17a, Ppp1cb, Aldh3a2,
Agl, Cfap20, Eif3g, Canx, Arid2, Tmem50b, Coq3, Ndufs2, Sert1, Chst10, C1qbp, Cavin1, Cpd, Cox5a, Hbs1l, Pdlim1, Zfp330, Ppp1r3c, Btg2, Timm23, Mtmr2, Cavin3, Macrod1, Card19, Mrpl17,
Lmcd1, Nlgn2, Mrps16, Grn, Lrrc4b, Cdc50a, Bckdk, Bzw2, Csde1, Dhrs11, Rps8, Lamtor1, Gadd45a, Banf1, Mrpl15, Pkig, Ran, Cisd3, Fech, Ube2f, Acadm, Actr10, Lrrfip2, Bach1, Zswim8,
Suclg1, Popdc2, Stat3, Amfr, Kansl2, Zfx, Rps3a, Pgk1, Ntmt1, Pln, Itgb1bp2, Mrfap1, Mrps5, Echs1, Acaa2, Adprs, Sparc, Gbe1, Ube2z, Ndufaf8, Ptpn11, Dlat, Isg20l1, Psma6, LOC690109,
Pccb, Pxmp2, Anapc5, Apoo, Cops9, LOC120102456, Hspa5, Nexn, Sod1, Rpl29, Crat, Acot13, Egln1, Rheb, Ndrg4, Ndufs7, Mrps35, Mmp14, Sub1, Ndufb5, Rab6a, Ndufa3, Acadl, Iqsec2, Smad5,
Psmc1, Diaph1, Tpt1, Rps17, Atp5po, Btbd1, Pacc1, Rps11, Snw1, Manf, Mmp2, Inhbe, Qki, Dnaja2, Alas2, Sh3bgr, Ndufb7, Sptbn1, Obscn, Mpc1, Sorbs2, Rbm8a, Bzw1, Tprg1l, Hibadh,
Ciao2b, Fam162a, Alas1, Pecr, Rbpms2, Mrps24, Ube2g2, Cox7b, Tmem11, Mtch2, Psme1, Aifm1, Plec, Retreg1, Fam111a, Tmem147, Guk1, Usp14, Pgap6, Adamtsl4, Phb2, Memo1, Rpl32, Prph, Slc16a1,
Gpc1, Baat, Psenen, Ciapin1, Cul3, Kmt2b, Emc2, Arl6ip5, Pcsk7, Laptm4b, Sdcbp, Pklr, Rps20, Urod, Dram2, Ivns1abp, Anp32e, Hmga2, Zeb1, Cdc42, Chpt1, Trim72, Tspan3, Capn15, Mrps7,
Hopx, Ybx1, Glod5, Ndufb8, Ypel3, Ccz1, Calm2, Tacr1, Ube2g1, Fam120a, Nme2, Dcn, Jtb, Glul, Cd1d1, Manba, G3bp2, Nit1, Ucp2, Ap2m1, Ppa1, Ugp2, Psmd4, Ldha, Rbbp7,
Mylk3, Atp5f1c, Uqcrh
